Set: PCDHB14
Species: Homo sapiens
Database: Harmonizome dataset CM4AI KOLF21J CRISPRi Gene Perturbation Atlas
Description: protocadherin beta 14. This gene is a member of the protocadherin beta gene cluster, one of three related gene clusters tandemly linked on chromosome five. The gene clusters demonstrate an unusual genomic organization similar to that of B-cell and T-cell receptor gene clusters. The beta cluster contains 16 genes and 3 pseudogenes, each encoding 6 extracellular cadherin domains and a cytoplasmic tail that deviates from others in the cadherin superfamily. The extracellular domains interact in a homophilic manner to specify differential cell-cell connections. Unlike the alpha and gamma clusters, the transcripts from these genes are made up of only one large exon, not sharing common 3' exons as expected. These neural cadherin-like cell adhesion proteins are integral plasma membrane proteins. Their specific functions are unknown but they most likely play a critical role in the establishment and function of specific cell-cell neural connections. [provided by RefSeq, Jul 2008] (NCBI Entrez Gene Database, 56122)
Set type: gene perturbation
Association: gene-gene perturbation associations by differential expression of gene A following perturbation of gene B
Measurement: gene expression by RNA-seq

Increased expression (231):
GCNT3, FGL2, GPRC5A, PRDM6, SAMD5, SP140, TTC16, TMPRSS13, MIA, PRRT1, CYP27B1, SPDYC, TRPC7, RGS4, C22orf42, CHRNA10, MAGED4, RIBC1, COL19A1, STRC, HLA-DPA1, HRH4, HABP2, UNC13C, DAPP1,
SLC25A47, FOLR1, ENTHD1, HEATR9, CD19, SCN2B, TRIM10, NPAP1, SLC6A7, C1orf116, OR51G2, PAX3, GFAP, GLRA3, SMIM5, OR10A2, F2, NPIPA7, WNT8B, WNT8A, CPLX4, TMEM72, MS4A15, FSCN2, SIGLEC9,
SHCBP1L, GPR21, C1orf146, MYOM3, REN, FHL5, TDRD9, CIITA, LOC124901872, PCDHGA9, ROPN1B, ACER1, BMP10, DNAAF1, SLC2A5, PROZ, FOXC2, OR52E4, SFTPA2, DNAI7, OR56B2, SMIM32, TMDD1, SERTM2, IHO1,
CFAP206, GARIN1A, JAML, ANKRD40CL, OSTN, MLANA, C5orf52, PRB4, LIPJ, OR2A1, CPNE6, ARHGDIB, SLC22A11, SYCP1, LOX, TNFRSF17, AGT, MOV10L1, TAS1R1, GTSF1, SBSN, GSC, S100B, BHLHA9, MEOX1,
CALCA, ZNF587, CSNK2A3, GLOD5, IGFBP1, HAMP, TCEA3, RGS13, HSD17B13, FATE1, S100A14, CPSF4L, PRM1, CLIC3, ZNF132, PLGLB2, C9orf50, ACSM4, OR13A1, GNG8, PLA2G4E, HS3ST6, MBOAT4, A3GALT2, UGT2B11,
WFDC6, TMEM202, SIGLEC15, GSTA2, XIRP1, NCR3, DCT, CLEC1A, ARHGAP40, CXorf58, MB, GOLGA8M, TH, SLC47A2, ENTPD8, DRD1, MAPK8, IL1B, SEC14L3, LRRK2, KLK12, HLA-DQA1, GOLGA8K, PPEF2, LRRC74B,
RNF222, FGF7, SPAG8, CD22, PIK3R1, CD34, LPO, CEACAM20, ALLC, EIF3CL, CCNO, FGF6, NMUR2, POTEF, SLC22A9, EPHB3, POTEJ, NRGN, GRAP2, NOL12, C8orf48, UBE2Z, EBAG9, PRR5, TRIM72,
TM9SF4, AMPH, OPLAH, AGMAT, ZCCHC9, RAMP3, PROKR1, HIPK4, AATF, JPH3, ZNF562, PRKCD, CAP1, TMEM131L, ZBTB47, CDKL4, AKAP8L, MAD1L1, PGM1, MAP2K4, GOT1, AGTR1, ENPP3, ZCCHC24, LARP1B,
RANGRF, OTUD3, FGF14, USP53, CLIP1, GABRA3, CPOX, CDC20B, SVOP, HK1, HIP1, TRAM1, AJAP1, CR1L, P2RX4, MICAL3, FKBP10, NT5DC3, HNRNPU, MKNK1, N4BP2, ZNF599, ZNF750, MROH1, ENTREP2,
PHF21B, ARHGEF1, SYNDIG1, MACF1, BOK, AFAP1

Decreased expression (112):
ARAP1, CCER2, ADGRE5, OCA2, CATSPER4, HCST, GM2A, PCDHB13, ERAS, CCDC17, MEP1B, IFIT5, MMP19, CCNB3, MSC, KMT2E, PARP10, KHDC3L, USP50, GUCY2F, BAAT, FAM161B, SFXN3, GALE, SH3RF3,
RAMACL, ZFP90, RPS21-DT, IAPP, TEX53, VWF, CLEC4C, CPZ, AGXT2, MAGIX, MEX3D, DDC, RPLP1, FGD3, ENO2, TMEM243, ORC5, MELK, GSN, NANOGP8, SSBP4, TM9SF1, HAP1, UBE4A, TERF2IP,
PDGFRA, TSKS, CAP2, FPGT, APPBP2, ZNF616, MTMR10, NPIPB13, PTPRN, EXO5, YBEY, RAB11FIP4, CLN5, GOLPH3, TMSB10, GRPEL1, EIF4E3, HSPD1, BAG1, IKZF1, SLC67A1, UBB, AAAS, AGBL1, PDZD11,
BBS5, DDX52, HSPE1, PCDHGA8, FAF1, PAFAH1B2, NRG4, TMEM70, SEMA4F, SPTBN2, GPR137C, DOHH, RNF114, EDNRA, EME1, GCLC, EPC2, B4GALT7, SYNCRIP, RAB27B, KCTD21, EQTN, RPS4X, PCYOX1, SHROOM2,
RICTOR, ADCY6, CLN8, GDE1, GLYATL1, CCT2, CALCB, TSR2, RRAS, NXPE3, MRAS, FAM86B1
